Organism: Homo sapiens
Source: KEA3, L1000FWD kinase drug targets library
Content: genes that change under drugs that target the kinase (L1000)

Genes (460):
ABCA8, ACKR3, ACSL4, ACTA2, ACTN1, ADAMTS2, ADH1B, ADORA2B, AGBL5, AHI1, AHNAK, AIDA, AKAP1, AKAP7, ALAS2, ALDH1A2, ALDH3A2, ALDOA, AMMECR1, ANPEP, ANXA2P2, APP, AREG, ARNT2, ASCL1,
ASPH, ASS1, ATMIN, ATP2C1, AUTS2, AZIN1, BAZ1A, BBOX1, BCAS3, BCKDHA, BCL2A1, BGN, BHLHE41, BIRC3, CA1, CA2, CAD, CADM1, CALM1, CALR, CAMSAP2, CAST, CBR1, CBS, CCL19,
CCL4, CCN3, CCND1, CCND2, CCNE2, CD200, CD24, CD27, CD302, CD36, CD44, CD59, CD9, CD93, CDC5L, CDH2, CDH6, CDKN1A, CDKN1C, CEACAM6, CELF2, CEMIP, CEMIP2, CENPA, CFTR,
CHD7, CHRDL1, CHST2, CILP, CIRBP, CITED2, CLCN3, CLEC2B, CLIC3, CLIC4, CLU, CMC4, CNN1, COG4, COL11A1, COL1A1, COL1A2, COL3A1, COL4A1, COL5A1, COL5A2, COL6A2, COL6A3, COXFA4L2, CP,
CPD, CPVL, CRIP2, CRISP3, CRLF1, CSF2RB, CSRP1, CTSE, CXADR, CXCL14, CXCL2, CXCL8, CXCR4, CYBA, CYP3A5, CYP4B1, DAAM2, DACH1, DCT, DDIT4, DDX3Y, DHRS1, DICER1, DIRAS3, DLC1,
DMD, DNAJB1, DOK1, DPYD, DSG1, DUSP1, DUSP10, DUSP11, DUSP2, DUSP5, DUSP6, ECM1, EEF1A2, EFEMP2, EFNA1, EIF1AY, ELF1, ELK3, EMP3, ENAH, ENOSF1, ENPP2, ERAP1, EREG, ESR1,
ESRP1, EXOSC5, EZR, F2RL1, FABP1, FABP4, FBN2, FCMR, FECH, FEM1C, FHL1, FKBP14, FKBP2, FLNB, FOLR1, FOXF1, FOXN3, FOXO3, FTSJ1, G0S2, GADD45B, GALC, GALNT14, GAS1, GAS7,
GBP1, GCH1, GCLC, GGH, GJA1, GNAI1, GNAL, GNS, GPI, GPM6B, GPX7, GRAMD2B, GSTO1, GSTT1, GTF2H2B, GUSBP11, H1-2, H2BC8, H3C10, H4C11, HACD2, HADHA, HADHB, HAPLN1, HCAR3,
HERC5, HERPUD1, HNMT, HSPA4, HSPA6, HSPB1, HSPH1, ID3, IER3, IFI6, IFIT1, IFITM1, IGF2BP3, IGFBP7, IGHD, IGHM, IGKV4-1, IGLL3P, IGLV2-23, IL18, IL1B, IL32, IL6ST, INHBA, IRS1,
ITGA4, ITGA6, ITGB4, ITPR2, JAM3, JUND, JUP, KANK1, KAZN, KCNMA1, KDM4B, KDM5D, KLK5, KRT10, KRT13, KRT14, KRT4, KRT5, LAPTM4B, LBH, LCK, LDHB, LGALS1, LGALS2, LGALS8,
LINC00312, LITAF, LMCD1, LMO3, LORICRIN, LRRFIP1, LXN, LYZ, MACF1, MAGEA3, MAL, MALT1, MAP7, MAST2, MBD4, MCTP1, MEOX2, MFAP5, MMP7, MN1, MRC2, MSRA, MT1E, MT1G, MXRA5,
MYCBP, MYH10, NAGK, NCALD, NEAT1, NEK7, NES, NIBAN1, NID2, NLRP2, NOP56, NQO1, OAT, OPHN1, OSMR, PAEP, PAICS, PAIP1, PALMD, PANK2, PCOLCE2, PDGFD, PDXK, PEG3, PELI2,
PERP, PEX6, PFKFB3, PHLDA1, PI3, PIK3R1, PIP4K2B, PITX1, PLAT, PLP1, PLPP1, PLS3, PLSCR4, PLXND1, PMAIP1, PMEPA1, POLR2K, PPFIA1, PPP1R16B, PPP1R3C, PPP3CA, PQBP1, PRDX2, PRKCA, PRKCD,
PRNP, PROCR, PROM1, PROS1, PSCA, PSMF1, PTGER4, PTGS1, PTN, PURA, PXDN, PXMP2, PYCR1, PYROXD1, RABGGTA, RAI2, RBM38, RCAN1, RCN3, RECK, REG1B, REG3A, RET, RHOBTB3, RNF128,
ROCK2, RPL27A, RPL38, RPLP2, RPS11, RRAGA, RREB1, RRP1B, RRP8, RSU1, RUNX3, S100A10, S100A6, S100P, SAMD4A, SAT1, SCARB2, SCD5, SCEL, SDC4, SELENBP1, SERPINA3, SERPINB9, SKIC2, SLC11A2,
SLC16A7, SLC17A9, SLC1A1, SLC24A3, SLC2A3, SLC2A5, SLC30A1, SLC4A1, SLC6A8, SLC7A5, SMAD7, SNX2, SORT1, SOX4, SOX9, SPARC, SPARCL1, SPINK1, SPON1, SRF, SRPX, STEAP1, STK25, SULF1, TAGLN,
TATDN2, TBC1D9, TCTN2, TDG, TESK1, TF, TFAP2A, TFF1, TFPI, TGFBI, TGFBR3, THBS1, THBS2, THBS4, THY1, TJP2, TLE3, TM4SF1, TMEM158, TMEM47, TMPRSS4, TMT1A, TNFRSF11B, TOB1, TOMM34,
TP53I3, TPM1, TPM2, TPMT, TSC22D1, TSPAN8, TSPYL5, TUBB, TUBG1, TWF2, TYRP1, UPK1B, USP1, UTP14A, VAMP7, VAMP8, VAPB, VIM, VOPP1, VPS26A, VWA5A, WIF1, WIPF2, WWOX, WWTR1,
YWHAE, ZBED2, ZBTB18, ZBTB20, ZCCHC14, ZER1, ZFAND5, ZFAND6, ZNF395, ZNF586

Set: PRKAA1 ERG004 VCAP 6H:BRD-K11399644-003-03-0:30
